BRD-A79768653_sirolimus_HT29_24_h_0.04_um
Homo sapiens, Harmonizome dataset LINCS L1000 CMAP Signatures of Differentially Expressed Genes for Small Molecules

Set type: small molecule perturbation
Association: gene-small molecule associations by differential expression of gene following small molecule perturbation
Measurement: gene expression by L1000 assay

Increased expression (27):
TCFL5 HOOK2 PRKACB PDZK1IP1 VPS13C SPON2 IFI27 RSRP1 DGLUCY TRIB2 SPARC 1060P11.3 EEF1A2 MAGED1 VCAN EFNA1 ALCAM ARID4B PRUNE2 TOX3 AZGP1 CADPS2 SELENOP CLNS1A RAB11FIP2
SLC35E2B SYNE2

Decreased expression (32):
- CD58 (CD58 molecule)
- FOXD1 (forkhead box D1)
- MUC4 (mucin 4, cell surface associated)
- S100A2 (S100 calcium binding protein A2)
- FGFR3 (fibroblast growth factor receptor 3)
- IL1RN (interleukin 1 receptor antagonist)
- COL4A2 (collagen type IV alpha 2 chain)
- DDIT4 (DNA damage inducible transcript 4)
- ELN (elastin)
- AQP3 (aquaporin 3 (Gill blood group))
- KAT2B (lysine acetyltransferase 2B)
- GNL3L (G protein nucleolar 3 like)
- SLC2A1 (solute carrier family 2 member 1)
- MEIS1 (Meis homeobox 1)
- PTGDS (prostaglandin D2 synthase)
- PRKAR2B (protein kinase cAMP-dependent type II regulatory subunit beta)
- GPM6A (glycoprotein M6A)
- ATP8B1 (ATPase phospholipid transporting 8B1)
- EIF5A (eukaryotic translation initiation factor 5A)
- MARCKS (myristoylated alanine rich protein kinase C substrate)
- PPP1R13B (protein phosphatase 1 regulatory subunit 13B)
- CEACAM1 (CEA cell adhesion molecule 1)
- TM4SF1 (transmembrane 4 L six family member 1)
- MLLT11 (MLLT11 transcription factor 7 cofactor)
- MEIS2 (Meis homeobox 2)
- CDC42SE1 (CDC42 small effector 1)
- IL6R (interleukin 6 receptor)
- MALL (mal, T cell differentiation protein like)
- ABCG2 (ATP binding cassette subfamily G member 2 (JR blood group))
- AMMECR1 (AMMECR nuclear protein 1)
- EDEM1 (ER degradation enhancing alpha-mannosidase like protein 1)
- CPM (carboxypeptidase M)
